Organism: Homo sapiens
Source: Harmonizome dataset Tahoe Therapeutics Tahoe 100M Perturbation Atlas
Set type: drug perturbation
Association: gene-drug perturbation associations by differential expression of gene following drug perturbation
Measurement: gene expression by RNA-seq

Increased expression (100):
DSCAM, CANX, PHF3, B4GALT5, SCD, ZMYND8, SPTBN1, MBNL2, TXNIP, KIF16B, HSP90B1, ATP2C2, GNPDA1, GOLGB1, FNDC3B, N4BP2L2, MGAT5, SMAD3, EGLN3, GBE1, MYH9, AHNAK, SPATA13, DNAJC15, AHI1,
ENO1, ERRFI1, SAMD4A, MLPH, ARHGAP5, P4HA1, FZR1, ZKSCAN1, TSC22D2, CYP3A5, GOLGA2, ATP1B1, HELZ, IFNGR1, HSPA5, PCK1, HNRNPA2B1, UBR5, TM9SF3, ARFGEF2, TPT1, DSPP, HNRNPU, FNIP1, KDM3A,
FAT1, FNDC3A, GRK3, COPA, ABCA1, MACC1, MED13, GOLGA3, RBM39, CLTC, RNF149, PLOD2, TMED2, IGF1R, TMEM39A, ATXN1, ASPH, TRIM2, ZBTB20, PGK1, LURAP1L, LRRC1, ZMYM2, ESYT2, CGN,
PADI1, UBAC2, PRELID2, DIS3, AFF1, TM9SF2, ADD3, COG6, SPAG9, PATJ, DENND4C, TTC3, ELOF1, DHRS3, SYNE2, COPG1, ERO1A, FDPS, SNTB1, IQGAP1, SREBF2, KMT2C, USPL1, MON2, CEP95

Decreased expression (100):
- B2M (beta-2-microglobulin)
- LCN2 (lipocalin 2)
- GAPDH (glyceraldehyde-3-phosphate dehydrogenase)
- C6orf132 (chromosome 6 open reading frame 132)
- EGR1 (early growth response 1)
- IFI6 (interferon alpha inducible protein 6)
- LOC102724023 (glutamine amidotransferase class 1 domain containing 3B)
- IFI27 (interferon alpha inducible protein 27)
- GCLC (glutamate-cysteine ligase catalytic subunit)
- RPL35A (ribosomal protein L35a)
- TMSB10 (thymosin beta 10)
- FTL (ferritin light chain)
- HLA-B (major histocompatibility complex, class I, B)
- MX2 (MX dynamin like GTPase 2)
- RPS6 (ribosomal protein S6)
- MT2A (metallothionein 2A)
- RPLP1 (ribosomal protein lateral stalk subunit P1)
- PERP (p53 apoptosis effector related to PMP22)
- STAT1 (signal transducer and activator of transcription 1)
- RUNX1 (RUNX family transcription factor 1)
- IRF1 (interferon regulatory factor 1)
- RPL23 (ribosomal protein L23)
- ACTG1 (actin gamma 1)
- RIGI (RNA sensor RIG-I)
- MUC13 (mucin 13, cell surface associated)
- RPS19 (ribosomal protein S19)
- MX1 (MX dynamin like GTPase 1)
- CCNL1 (cyclin L1)
- NFKBIZ (NFKB inhibitor zeta)
- POTEF (POTE ankyrin domain family member F)
- CST3 (cystatin C)
- RPS8 (ribosomal protein S8)
- RPS27 (ribosomal protein S27)
- IFITM3 (interferon induced transmembrane protein 3)
- RPL37A (ribosomal protein L37a)
- NAMPT (nicotinamide phosphoribosyltransferase)
- LOC112694756 (uncharaterized LOC112694756)
- GPRC5A (G protein-coupled receptor class C group 5 member A)
- HSP90AA1 (heat shock protein 90 alpha family class A member 1)
- DSTN (destrin, actin depolymerizing factor)
- CXCL8 (C-X-C motif chemokine ligand 8)
- RPLP2 (ribosomal protein lateral stalk subunit P2)
- PKM (pyruvate kinase M1/2)
- CLDN4 (claudin 4)
- ANXA2 (annexin A2)
- PTMA (prothymosin alpha)
- FTH1 (ferritin heavy chain 1)
- RPS3 (ribosomal protein S3)
- S100A10 (S100 calcium binding protein A10)
- TXNRD1 (thioredoxin reductase 1)
- POMP (proteasome maturation protein)
- RPL31 (ribosomal protein L31)
- ITPKC (inositol-trisphosphate 3-kinase C)
- RPL36 (ribosomal protein L36)
- TRERF1 (transcriptional regulating factor 1)
- FOSL1 (FOS like 1, AP-1 transcription factor subunit)
- S100A11 (S100 calcium binding protein A11)
- RPL34 (ribosomal protein L34)
- OASL (2'-5'-oligoadenylate synthetase like)
- YWHAB (tyrosine 3-monooxygenase/tryptophan 5-monooxygenase activation protein beta)
- RPL28 (ribosomal protein L28)
- ATF4 (activating transcription factor 4)
- WSB1 (WD repeat and SOCS box containing 1)
- STAT3 (signal transducer and activator of transcription 3)
- RPL9 (ribosomal protein L9)
- S100A6 (S100 calcium binding protein A6)
- PMP22 (peripheral myelin protein 22)
- EIF1 (eukaryotic translation initiation factor 1)
- IFIT3 (interferon induced protein with tetratricopeptide repeats 3)
- S100P (S100 calcium binding protein P)
- VCL (vinculin)
- RPL19 (ribosomal protein L19)
- NCOA7 (nuclear receptor coactivator 7)
- UQCRB (ubiquinol-cytochrome c reductase binding protein)
- RPL32 (ribosomal protein L32)
- MT1X (metallothionein 1X)
- HMGB1 (high mobility group box 1)
- SLC12A2 (solute carrier family 12 member 2)
- EIF2AK2 (eukaryotic translation initiation factor 2 alpha kinase 2)
- RPS29 (ribosomal protein S29)
- TJP1 (tight junction protein 1)
- CHST11 (carbohydrate sulfotransferase 11)
- TC2N (tandem C2 domains, nuclear)
- MEIS2 (Meis homeobox 2)
- IRS2 (insulin receptor substrate 2)
- RPS23 (ribosomal protein S23)
- LGALS3BP (galectin 3 binding protein)
- RPL37 (ribosomal protein L37)
- LY6E (lymphocyte antigen 6 family member E)
- SP100 (SP100 nuclear body protein)
- SAA2 (serum amyloid A2)
- RPL30 (ribosomal protein L30)
- RPL35 (ribosomal protein L35)
- COX4I1 (cytochrome c oxidase subunit 4I1)
- PPDPF (pancreatic progenitor cell differentiation and proliferation factor)
- RPS25 (ribosomal protein S25)
- RPS12 (ribosomal protein S12)
- BLZF1 (basic leucine zipper nuclear factor 1)
- PAN3 (poly(A) specific ribonuclease subunit PAN3)
- MTDH (metadherin)

Gene list: Pioglitazone_COLO 205
Pioglitazone perturbation in COLO 205 cell line (Tahoe Therapeutics)
